KU-C104123
Homo sapiens, Enrichr library LINCS L1000 Chem Pert Consensus Sigs

Set type: genes differentially expressed after treatment with a drug or compound
Resource: https://maayanlab.cloud/sigcom-lincs/#/Download

Up-regulated or higher (249):
ADGRL3, ADO, ADORA2B, AKAP12, AKAP7, AKR1B10, AKR1C1, AKR1C2, AKR1C3, ALCAM, ALDH3A1, AMOTL2, ANXA10, AP1S2, APOD, AREG, ARHGEF6, AZU1, BAG2, BASP1, BCHE, BEX1, BHMT, BHMT2, BID,
C9, CAV1, CAV2, CAVIN2, CBR3, CBS, CCL19, CCNB1, CD320, CD93, CDH2, CHIC2, CLCN3, CLDN5, CLU, CRHBP, CRK, CST3, CSTF3, CTPS1, CTSB, CTSG, CX3CR1, CXCL8, CYB5A,
DCBLD2, DEFB1, DNASE1L3, DSG3, ECM1, EIF5, ELANE, ELK3, EMP3, EPHA2, ERBB4, FABP7, FAM3C, FCGRT, FKBP11, FLOT2, FLRT3, FOSL1, FOXG1, FSD1, FXYD1, GAD1, GALNT1, GATM, GCLM,
GGH, GLDC, GLTP, GPM6B, GPR17, GPX1, GRB14, GSTA1, GSTA4, GSTP1, GTPBP8, HACD1, HAL, HAMP, HAS2, HEATR1, HERC5, HMOX1, HPGD, HRG, ID1, ID2, ID4, IER3IP1, IGFBP4,
IL6ST, KCNF1, KCNJ16, KCTD3, KEAP1, KRT1, KRT14, KRT16, KRT5, LDB2, LDHB, LIN7A, LRRC17, LST1, LYRM4, MAOB, MAP1S, MBP, MDFIC, ME2, MICALL1, MRPS2, MRPS30, MS4A6A, MSRA,
MT1E, MT1F, MT1G, MT1H, MT1HL1, MT1X, MT3, MTCL1, MUC5AC, MXRA7, MYC, MZT2A, NAV3, NCAN, NDRG2, NDUFV2, NEDD4, NETO2, NGRN, NIT2, NMB, NME4, NOTCH3, NPPB, NQO1,
NR0B1, NR2F6, NUDT11, OASL, OLFML3, OLIG2, P3H2, PBX1, PCSK6, PDGFRA, PDLIM2, PGAM1, PI3, PIN1, PLAC8, PLCB3, PLEKHJ1, PLK2, PLPPR1, PLS3, PRDX4, PTN, PTX3, RAB33A, RBBP8,
RBM3, RCAN1, RCN1, RGS4, RIPOR2, RNASET2, RNF138, S100A7, S100A8, S100A9, SCGB2A2, SCYL3, SELE, SELL, SEMA5A, SERPINA3, SERPINB2, SERPINB3, SERPINB4, SERPINB8, SERPINH1, SF3A2, SFRP1, SFXN1, SLC22A1,
SLC25A15, SLC2A3, SLC7A1, SLC7A11, SMAD2, SMAGP, SNX11, SORBS3, SPART, SPRR1A, SPRR1B, SPRR2B, SPRR3, SRPX, STC2, STEAP1B, STOM, SUCLG1, SUSD5, SYNGR3, SYT1, SYT17, TCF12, TDRD7, TENT5A,
TEX30, TFPI, TGFBR2, TM4SF1, TMED3, TNFAIP6, TNS3, TPM4, TRIM16, TRIOBP, TRIP6, TST, TXN, TXNDC9, UBE2S, UCHL1, UGCG, UST, VAPA, VASH1, ZBTB16, ZEB2, ZNF24, ZNF410

Down-regulated or lower (246):
MN1 XK CD9 SLC16A6 CPE TPBG IARS2 SERPINA1 SFRP4 LPXN ACKR3 ARNT2 FBXO11 MCOLN1 EPHX2 MUC16 CLASRP MAP3K5 MYO1D RTN1 OSBPL10 RASA4 CHGB ATF3 FBN2
OSR2 PDE10A MTUS1 TBC1D8 PITX1 AOPEP SIK1 KCTD12 NCKAP1L RRAGD PFKM SCG5 STAB1 INHBA OSBPL3 PELI1 CLIC4 CHST15 CHST2 CALD1 FUBP1 ATP2A3 ALOX5 TSC22D1 COL4A3
THBS2 PEG3 GUCY1A1 DYRK3 AMPD3 HSPA8 OLFM4 PDZRN3 ZNF432 PDZD2 REG3A ROR2 IL17RB INPP5A PRSS21 S100P MXRA5 PALLD RBP4 POU2AF1 ASS1 SST NUAK1 WIPI1 TNFRSF11B
CDK5RAP3 RAPGEF5 AHNAK2 TCIM SULF1 ATP2A2 GALNT2 FGF13 RCBTB2 COL1A2 ASAP2 C5AR1 LSS NUPR1 PLA2G2A PCNA RGS2 DHRS2 COL7A1 RNF167 TPD52 INTS8 MFAP5 LEF1 ZNF586
F3 ACP5 EXPH5 AHSP IFITM1 MSH2 SLC39A8 GREM1 CARD10 SSX1 PDE1A PLAT LGR5 OGDH ATP5IF1 IFRD2 SLC44A4 DMXL2 MAP7 MMP2 BLNK RPS4Y1 ZNF331 FOXA1 MLLT3
ZDHHC11 RPS6KA1 PPFIBP2 ARHGEF40 NUP85 CHN2 ZBED2 PLA2G7 PDE9A INSM1 RCAN2 SDC2 TPD52L1 SORL1 HOXC6 DHRS11 TRAPPC3 GABRE C2CD2 MICALL2 MAP4K3 FADS2 MB KCNK3 TRAF5
KLK3 KLK2 IL1R1 CXCL10 DOCK9 COL10A1 BTG2 MAF RTN2 FZD10 FOXF1 COL16A1 REG1B TNFRSF25 QPCT PTCH1 DLK1 LIMCH1 FN1 ST6GALNAC5 REG1A PDLIM3 TPCN1 CCNL2 SPAG1
MAGEA12 ALAS2 CD40 SLC39A4 TMEM158 REXO2 HLA-DQA1 LPIN1 MAGEA3 EPHA3 TMPRSS3 SPON2 MSMB BHLHE41 L1CAM ST14 FILIP1L CDKN2C GSDMB COL15A1 IFI44 GTF2H4 THEMIS2 PRUNE2 MAPK13
CPS1 PTPN3 TFF1 NVL PCP4 TNFRSF17 RAB40B PLXNC1 AQP1 GCH1 LCK MGP SOBP LCP1 CLTC TNNT1 PEG10 CEMIP TOB1 EHF DSP EPYC CST6 MSL1 PPP1R7
CYBB MMP10 C1QTNF3 GPNMB TBX3 UCP2 CDC25B NLRP2 KRT23 CLDN3 SLC14A1 PRDX2 DEPTOR ARPP19 PLAAT4 PCSK1 AMIGO2 FGL2 MAGEA6 JCHAIN LPAR6
